Set: PSEN1
Species: Homo sapiens
Database: Harmonizome dataset LINCS L1000 CMAP CRISPR Knockout Consensus Signatures
Description: presenilin 1. Alzheimer's disease (AD) patients with an inherited form of the disease carry mutations in the presenilin proteins (PSEN1; PSEN2) or in the amyloid precursor protein (APP). These disease-linked mutations result in increased production of the longer form of amyloid-beta (main component of amyloid deposits found in AD brains). Presenilins are postulated to regulate APP processing through their effects on gamma-secretase, an enzyme that cleaves APP. Also, it is thought that the presenilins are involved in the cleavage of the Notch receptor, such that they either directly regulate gamma-secretase activity or themselves are protease enzymes. Several alternatively spliced transcript variants encoding different isoforms have been identified for this gene, the full-length nature of only some have been determined. [provided by RefSeq, Aug 2008] (NCBI Entrez Gene Database, 5663)
Link: https://ncbi.nlm.nih.gov/gene/5663
Set type: gene perturbation
Association: gene-gene associations by differential expression of gene A following perturbation of gene B
Measurement: gene expression by L1000 assay

Increased expression (250):
CXCL14, MAP7, CA2, IFI27, DNAJA3, ADO, RGCC, AQP3, CXADR, KRT17, HOPX, ADIRF, TXLNA, FABP4, HSPB8, KRT14, ANOS1, SOWAHC, TBX3, CLIC5, EGR2, SOX9, TPD52, RGS5, TIMP3,
MMP1, MET, LAMB3, ITGA6, DDX3X, XPO7, AQP1, SIK1, DDX21, TENT5A, EIF2S3, SLCO4A1, TSPAN3, SEMA6A, SFN, SEC14L1, SPINK1, SPARCL1, EEF1A2, ABLIM1, RBM34, SLC20A1, HK1, SPON1, SLC39A8,
CCT5, ETS2, TENT4A, CPA3, PIK3C2B, STK10, CASK, SEPTIN10, A2M, GREM1, FZD5, PCDH17, SH3BP4, PPL, MX1, MYO1B, PRDX2, GUSBP3, APOLD1, MYO1D, HNRNPAB, CXCL2, KPNB1, BMP2, MMP3,
MGLL, STIP1, MAF, IFI44L, SLC16A1, PODXL, CEACAM6, ASPH, TGFB3, EPB41L3, ASAP1, CPE, HSPA9, FSTL1, MSN, SEL1L3, PCK1, CHN1, ISG15, NAV2, TNS1, RSAD2, CHGB, RREB1, MXRA5,
PI3, GABRE, MCL1, KLF5, ALDH5A1, FERMT1, SERPINB5, TFRC, PMP22, WFDC1, LEPROTL1, ARNT2, EIF4G1, TSPAN8, COL15A1, CALML3, COL4A5, MEIS1, ADAR, IL13RA2, LAMC2, FNDC3B, CYP26B1, SPATS2L, IRAK1,
CLCA4, FABP5, OGT, ACKR3, SPOCK2, LAPTM4B, LCP1, SDC4, BTG3, IVNS1ABP, SPRR1B, ITSN1, RIN2, IRS2, SDHA, HSPA5, DAAM2, DAB2, TFAP2A, ITPKB, EZR, TP63, EGLN3, ARHGEF18, MACF1,
LARP1, NR4A2, HSPA1A, TRIM14, S100A2, SPRR1A, MAOB, MEN1, SEPTIN2, VPS28, NDNF, SNAI2, FCGBP, RAPGEF2, CEACAM5, HEY1, GSDMB, TUBA4A, PDZD2, PDLIM1, SYNPO, LPCAT1, NBPF10, IFIT1, BCAR3,
FAM30A, FN1, CDH5, ID1, HPGD, PRKDC, ZNF395, GRB7, KLF6, CXCL13, LIMCH1, GJA1, NUP85, SLC2A5, FKBP4, APLP2, FZD10, MMP10, PDGFD, OAS3, KRT16, CBX1, PAPSS2, DDX39A, AGT,
CTNNA1, ABCA8, SYNM, DKC1, NIT1, ST6GAL1, DNAJA1, RBMS1, BCAP31, EIF4G2, PRNP, KRT1, HNRNPM, CYTH1, NAP1L4, VWF, NPIPB3, CXCR4, SLC16A6, RAB8A, HBEGF, EGFL6, SORL1, ADARB1, SCD,
FLT1, RPL10, MXI1, TASOR2, FOXF1, KRT6B, PRKD2, PRPF3, FBLN2, NTRK2, RGS1, TM4SF1, DCTN4, PLS3, AKAP8, SLC7A11, SEMA5A, PIM1, EMP1, CELSR1, CHD1L, RAPGEF5, EIF3B, CRABP2, DST

Decreased expression (250):
HSPB1, LTF, TIMM22, MAL, PENK, EFEMP1, FCN1, METRN, TIMM9, ALDH2, SSBP2, IGFBP2, S100A8, NPC2, ALDH1A1, E2F2, LCN2, SFRP1, CYP1B1, PCP4, PLBD1, CD1E, DPYSL2, ZBTB18, ADD3,
PLAAT4, SH3TC1, RGS10, TESC, CD4, DPYD, S100A9, CSTA, FXYD2, HOXC6, TXNIP, FGL2, MLF1, S100P, CXCL12, LST1, RGS4, CCL5, TBC1D9, C1orf54, CFP, DLK1, IDH2, EPHX1, ATP5MC2,
LILRA2, FAM162A, EYA2, PRKAR2B, GALNT1, CLEC11A, NUDT9, MRPL40, GABRP, NTS, ICAM2, GTPBP8, PCCA, CALB1, CPVL, COMMD8, CST3, STEAP1, VTCN1, NID2, PAN2, CYP2E1, NMU, SLC5A6, CD3E,
WFDC2, MGP, TMT1A, FIS1, ACOX2, SCN3A, PDP1, AIP, DEPTOR, NME4, LYRM4, DNTT, ANO3, NRN1, PLOD2, GTF2H5, TSPYL5, CSGALNACT1, PEG3, HDDC2, NUPR1, CD2, HLA-DOB, APOBEC3G, RBX1,
PRKCQ, FAM171A1, CAPN6, ATP5MJ, TNFAIP8, KYNU, RLIG1, ZNF226, TPD52L1, IFT20, LYZ, VCAN, PADI2, ADAP1, MYL6B, IKBKE, MRPL33, RPS4Y1, IGFBP5, SNHG32, WASHC3, NRGN, IGFBP1, CD1B, CRLF1,
NR2F2, DCXR, APOC2, AIF1, RPS5, NDUFA3, PFDN5, LY86, MRPL23, PACSIN3, FHIT, RPS27L, APOBEC3B, COX7A2L, IL2RG, NIPSNAP2, LSM1, SELENOW, RAD23B, FKBP1B, CRYL1, P4HA1, AKR7A2, STK39, PRKCB,
BST1, RASGRP1, FPR1, TSPAN6, ARHGAP26, PHYH, SYNGR3, TMEM14B, CD3D, TIMM8B, PTGES, ANXA6, RAG1, MYT1L, MS4A6A, R3HDM2, EFNB3, HCK, SERPINB9, ABHD11, PEG10, THYN1, IFI30, MRPL57, SLC27A5,
TSPAN31, EHHADH, LIPT1, CD8A, VAV3, TNNT1, PITX3, IFT52, CYRIA, BBLN, SLC25A11, LYN, CNIH1, CA12, S100A12, UGP2, CCP110, APIP, NAT1, H1-0, GLB1L2, NME5, HLA-DMB, LRRC17, RWDD1,
EAPP, MEG3, ITGA4, SKIC8, AGR2, TP53TG1, CDKN1C, OSBPL8, POLB, MYB, KRCC1, SESN1, ANTKMT, SERPINF1, DYRK4, BMP4, H1-10, GLIPR1, SMARCD2, EMC9, ZNF277, THOC7, GUCY2C, TRAPPC2L, RWDD2B,
COPS7A, ITM2A, NUDT11, CETN2, AKR7A3, CCDC59, NEK2, LIN7A, ALCAM, TMX4, STK38L, ERAP2, POLR2I, RDH11, PLCB1, ATP5MF, FGG, PKIG, POLR2G, GNG7, SERPINA3, PIN1, APOC1, ARL6IP5, FCER1G
